# Embryonic Fibroblasts Kat6A Wildtype GSE108242 1

Organism: Mus musculus
Source: Enrichr library RNAseq Automatic GEO Signatures Mouse
Set type: genes differentially expressed between conditions of a GEO RNA-seq study

Up-regulated or higher (248):
2900026A02Rik, Aars2, Abca2, Abca7, Abcc5, Abhd14b, Acads, Adamts5, Adamts1, Adgrg6, Adgrl4, Adm, Adnp, Ak1, Akr1b10, Akr1b8, Aldh4a1, Ampd3, Ankrd13d, Anp32e, Anxa8, Arhgap35, Arhgef19, Arnt2, Asl, Atp13a2,
BC022687, Bid, Bin1, Ca5b, Cacna1a, Calcrl, Camk1, Cand2, Capg, Casp3, Castor1, Cavin2, Ccdc136, Ccdc18, Ccdc68, Ccnb2, Ccnd1, Cd80, Cd99l2, Cdc42bpg, Cdkn1a, Cdkn2a, Cds2, Cenpf, Cep170b,
Cfap298, Cgnl1, Chd4, Chp1, Cisd3, Cited2, Ckap2, Col2a1, Commd4, Cpped1, Cpt1c, Creld1, Crip2, Ctc1, Cuedc1, Cyld, Ddit4l, Dglucy, Dmpk, Dusp10, Dym, Echdc3, Eci1, Efemp1, Ehd2,
Eif1ax, Eng, Eno3, Entrep3, Epha1, Eps8l2, Ercc5, Fads3, Farp1, Fbxo16, Flot2, Flywch1, Focad, Frmd8, Gipc1, GM20390, Gpx1, Gpx4, Gtf3c1, Gsr, Hdac6, Hdgf, Hebp2, Hint1, Hk1,
Hmga1, Hook2, Ide, Ikbke, Il34, Inka2, Itpr2, Itpr3, Kctd17, Klhdc7a, Klhl5, Knstrn, Krt7, Lacc1, Limch1, Limd2, Lmtk3, Loxl4, Ly75, Mcub, Me2, Mgat4b, Mgmt, Mgst3, Micall2,
Mlkl, Mllt3, Mmp16, Morn4, Mroh1, Mrpl45, Mrps6, Mvp, Myo5a, Nadk, Ndufs2, Nek2, Nherf2, Nipsnap1, Nit1, Nqo2, Nt5c, Ola1, Ormdl2, Osbpl9, Oxsr1, Pacsin3, Pafah2, Palm, Pam,
Parp3, Pcbp4, Pdlim2, Pfkp, Phgdh, Phka1, Pidd1, Pkm, Pkn1, Pkn3, Plec, Plpp2, Plxnb2, Pml, Pmm1, Pnpla2, Pomt1, Ppp1r14b, Ppp2r5d, Prcp, Prkar2b, Prxl2b, Ptp4a3, Ptpn14, Ptprf,
Ralgps1, Rassf7, Rbpj, Rcan3, Retreg1, Rftn1, Rfx1, Rgl2, S100a10, S100a4, Samhd1, Scly, Scrib, Selenoh, Sema3a, Septin10, Sfmbt2, Sh3glb2, Slc1a6, Slc25a24, Slc25a39, Slc30a4, Slc38a1, Slc38a7, Slc4a2,
Slc5a3, Sms, Snap47, Snx14, Spata6, Spr, Sstr4, Steap2, Styxl2, Sun2, Syngap1, Tars3, Tbkbp1, Tfrc, Thbd, Tk1, Tkt, Tmem198b, Tmem254, Tmem38a, Tnfrsf10b, Tob1, Tom1l1, Trim37, Trim7,
Trnp1, Tspan17, Tspan4, Tspo, Ttc12, Ttll12, Tulp3, Upf3b, Vim, Wbp2, Wdr35, Wdr6, Wnk4, Ybx1, Zbtb7b, Zdhhc12, Zfhx2, Zfp365, Zfp385a, Zfp52, Zhx2, Zmynd8

Down-regulated or lower (250):
Nog, Fkbp11, Etl4, Vkorc1, Igfbp5, Smtn, Atoh8, Crispld2, Tent5a, Itgb2, Gse1, Col12a1, Sema5a, Id4, Oat, Wnt11, Adcy7, Mamdc2, Cdc42ep3, Zfp207, Adam12, Kif26b, Slfn2, Cbfb, Nedd9,
Kdelr2, Rmdn2, Hspa2, Soat1, Myo1d, St8sia2, AA414768, Dgcr8, Lmo4, Rerg, Cnn3, Fkbp7, Tle3, Gabra4, Sfrp1, Saa3, Jph1, Socs2, Syvn1, Creb3l2, Tmtc2, Tmem65, Tmem39a, Grin3a, Kcnk6,
Brinp1, Vamp5, Kctd12, Zfp804a, Pcsk5, Cacfd1, Htra3, Golt1b, Mxra7, Tacc1, Tmem185b, Gfra2, Hoxa11, Itga8, Adarb1, Adcy8, Smad9, Heg1, Runx1, Dipk2a, Adamts17, Ctla2a, Adamts9, Nxph3, Thsd4,
Lpl, Tfpi2, Plcl1, Tbx2, Lgr6, Pdgfrl, Msrb3, Mfap4, Galnt17, Pde8a, Kcnj8, Gpr180, Apod, Serpina3n, Pofut2, Med14, Chsy3, Emb, Serpine2, Esyt2, Clec11a, Fbxo32, Tmem200a, Flt1, Tubb2a,
Olr1, Dnajc25, Xaf1, Ccl8, Ficd, Ern1, Bst2, Prkca, Postn, Dpep1, Lilrb4a, C1qtnf2, Zfp862-ps, Galnt16, Pltp, Slc2a13, Palld, Manf, Atp8b1, Avpr1a, Nmnat2, Cpxm2, Adrb1, Mgp, 1810055G02Rik,
Dnajb9, Adamts4, Hoxa10, Id2, Gas6, Fzd7, Kera, Hand2, Lrrtm1, Dock10, St3gal1, Cdkn1c, Fmr1, Ptpru, Nbl1, Pcdh7, Srpra, Cd72, Col24a1, Itgbl1, Egr2, Rasl11a, Pcdh18, Lyz2, Golim4,
Sec61a1, Acvr1, Ch25h, Frem1, Nt5e, Sec22b, Col1a1, Smad6, Ifit1, Prickle1, Dusp6, Golga7, Isg15, Cept1, Ube2ql1, Sfpq, Ykt6, Hecw2, Srd5a2, F2r, Plek, Shox2, Slc41a2, B3galt6, Ms4a4d,
Mmp14, Tgfbr1, Tpst1, Pgr, Arid5a, Efhd2, Dhx33, Hs6st1, C1s1, Vegfc, Tmed3, Lima1, Enox1, Timp3, Pianp, Ifit3, Lrp3, Cmklr1, Mmp3, Csf1r, Mylk, Fxyd6, Fgl2, P2ry2, Socs5,
Serp1, Mtus1, Lrrc8a, Txnip, Msln, Klhl29, Id3, Gfra1, Cilp, Rai14, Slc8a1, Tmem168, Ormdl3, Rnf138, Lbp, Efnb1, Pde10a, Emx2, Lrrn2, Chst2, Mgll, Ncam1, Zfp9, Myh10, A2m,
Igfbp3, Irx5, Pcdhac2, Lix1, Sorcs2, Cx3cl1, Grem2, Selenos, Fubp1, Eln, Eva1a, Lmx1b, Gria1, Aldh1a2, Cdh11, Rnf149, Gpr88, Igf1, Pwwp2b, Mlxip, Oasl2, Slc27a6, H2-T23, Uba5, Samd5

Study: GSE108242
